Organism: Homo sapiens
Source: Enrichr library LINCS L1000 Chem Pert
Set type: genes differentially expressed after treatment with a drug or compound
Resource: https://clue.io/

Up-regulated or higher (23):
- DNAH3 (dynein axonemal heavy chain 3)
- VAT1 (vesicle amine transport 1)
- AMZ2 (archaelysin family metallopeptidase 2)
- DHRS2 (dehydrogenase/reductase 2)
- ATN1 (atrophin 1)
- CYP2C9 (cytochrome P450 family 2 subfamily C member 9)
- ALDH3B1 (aldehyde dehydrogenase 3 family member B1)
- ACHE (acetylcholinesterase (Yt blood group))
- ABCF3 (ATP binding cassette subfamily F member 3)
- SNX13 (sorting nexin 13)
- AK2 (adenylate kinase 2)
- BECN1 (beclin 1)
- EGF (epidermal growth factor)
- TMEM50A (transmembrane protein 50A)
- CLN5 (CLN5 lysosomal BMP synthase)
- NTRK2 (neurotrophic receptor tyrosine kinase 2)
- TLE1 (TLE family member 1, transcriptional corepressor)
- ASCC3 (activating signal cointegrator 1 complex subunit 3)
- CLPP (caseinolytic mitochondrial matrix peptidase proteolytic subunit)
- ACKR4 (atypical chemokine receptor 4)
- MAMLD1 (mastermind like domain containing 1)
- CDK13 (cyclin dependent kinase 13)
- DNAJC4 (DnaJ heat shock protein family (Hsp40) member C4)

Down-regulated or lower (31):
TBC1D1, PPAN, PCBD1, NOX4, GGCX, ENDOU, MVB12B, KERA, CALU, INHBE, IFRD1, CAPG, ZWINT, NPAT, ASB4, HSPG2, NUDT21, PRPF4, ZNHIT2, COPS7B, ZXDB, NTRK2, IL21R, LHX1, COPS8,
KCNF1, ID3, TM4SF1, APMAP, IFNA14, NOX1

Gene set: CPD001 MCF7 6H-pyrantel tartrate-10.0
